Organism: Mus musculus
Source: Enrichr library RNAseq Automatic GEO Signatures Mouse
Set type: genes differentially expressed between conditions of a GEO RNA-seq study

Up-regulated or higher (250):
Abcb4, Acp5, Adamts13, Adgrg1, Adss1, Ahdc1, Ahnak, Akap12, Akap17b, Aldh3b1, Aloxe3, Alpl, Amz1, Ankrd13b, Ankrd13d, Anxa6, Apol7c, Arhgap22, Arid3a, Asb2, Atf3, Atp13a2, Atp1b1, Atp2a3, Bbc3,
Bcl11a, Bcl7a, Bglap3, Bhlhe41, Bmf, Cacna1e, Cacna1h, Camk2n1, Capn2, Card11, Carmil1, Cbx6, Ccdc88b, Ccnd2, Ccne1, Ccni, Ccr1, Cd300lf, Cd44, Cd9, Cd93, Cdkn1a, Ceacam1, Cep89, Chrnb1,
Chst3, Cobll1, Col5a3, Cplx2, Csf2ra, Csf2rb, Csnk1e, Cuedc1, Cyth4, Dctd, Ddit4, Dnah1, Dok3, Dusp10, E2f2, Eef2k, Efr3b, Egr1, Egr2, Egr3, Ehbp1l1, Ehd2, Emid1, Endod1, Entpd1,
Epb41l2, Epcam, Ephx1, Ermap, Fam167a, Fam53b, Fcrl5, Fgd2, Fgl2, Flt3l, Foxn2, Gad1, Gadd45b, Galnt7, Rgs16, Gm8113, Gphn, Gramd4, H2-T24, Hck, Hdac9, Heatr6, Hivep3, Hmgcll1, Hmgn3,
Hmox1, Hspa1a, Hspa1b, Hsph1, Hycc1, Id2, Ighv10-1, Ighv14-4, Ighv7-1, Ighv8-8, Igkv1-135, Igkv12-89, Igkv8-30, Iglc1, Iglv1, Il10, Il12b, Inppl1, Ipo4, Irag2, Itsn1, Kcnab2, Kcnk13, Kctd14, Klf10,
Laptm4b, Ldlrap1, Leprotl1, Lgals3, Lrrc32, Lynx1, Lysmd2, Mafg, Man2a2, Matk, Mcf2l, Mfhas1, Mgll, Mgst1, Mgst2, Mical3, Midn, Mreg, Psap, Mxd1, Myadm, Myb, Myo1g, Myof, Ndrg1,
Nedd4, Nfkbid, Nlrc3, Notch1, Nr2f6, Nrp2, Nrxn2, Orai2, P2rx7, Padi2, Pak6, Pde4a, Pde4c, Pea15a, Pfkfb3, Pik3c2b, Pira1, Pirb, Pitpnm2, Plac8, Plcb2, Pld4, Plekha1, Plxdc1, Plxnd1,
Polm, Pou2f2, Ppl, Prex1, Prkcg, Ptger4, Ptov1, Ptprs, Rag1, Rapgefl1, Rasal1, Rasgrp1, Reln, Rgl1, Rgs2, Rassf4, Ripor1, S1pr3, Sbf2, Sbk1, Cd36, Scd2, Sema3g, Sema4b, Sema7a,
Septin11, Serinc5, Sertad4, Sfxn3, Sh2d3c, Shfl, Shtn1, Ski, Slc12a4, Slc15a3, Slc29a3, Slc36a4, Slc7a7, Slco4a1, Smim24, Socs1, Spsb1, Ssh3, Sspn, Stxbp1, Tbc1d9, Tbl1x, Tctn1, Thra, Ticam1,
Tle3, Tlr12, Tm6sf1, Tmc6, Tpst2, Trio, Tubb2b, Twsg1, Txndc5, Uap1l1, Ube2h, Uchl1, Usp28, Vangl2, Vasp, Vim, Wnt10a, Ybx3, Zbtb32, Zcchc24, Zeb2, Zfp362, Zfp385a, Zfp395, Zfta

Down-regulated or lower (250):
4930523C07Rik 9430038I01Rik Abcc1 Alkbh6 Amot Antxr2 Arhgap18 Arrb2 Arrdc3 B4galnt1 Babam2 Bcl2 Bcl2a1d Bmp2k Bnip3 Bola3 Cables1 Ccr7 Cd47 Cd83 Cep78 Chka Chst10 Cox16 Cox7a2l
Crisp3 Csrp1 Ctss Cxcr5 Cyp4v3 Cytip Cyth1 Dbi Ddb2 Ddx25 Def8 Dennd4a Dhx40 Dhx57 Dipk1a Dnajc10 Dsn1 Dynlt3 Elp2 Emd Ets1 Ets2 Faah Fam107b Fam111a Fam169b
Fau Fcer2a Fhl3 Filip1l Foxj2 Gbp2b Gbp5 Gdf11 Glod4 Gm10123 Gm10163 Gm10275 Gm10709 Gm5148 Gm7334 Gm7536 Gng10 Gnpnat1 Gpr132 Gpr174 Gpr18 Gpr183 Grap Grap2 Grm6
Gtpbp1 H2-Aa H2-Oa Hcrtr2 Hgsnat Hmgb2 Hpse Hs3st1 Hsd17b11 Ibtk Icmt Icosl Ifit1bl1 Igkv4-72 Il12a Inka1 Irak3 Isy1 Josd1 Kbtbd11 Kmo Ksr1 Kynu Lamb3 Lig1
Lpcat1 Lrch4 Ly6a Mad2l1 Map3k8 Mapk11 Mapk12 Mcm2 Mcm3 Mcm4 Mcm5 Metrn Mpc1 Ms4a4c Naaa Neil1 Nfkb2 Nphs1 Cnp Nrros Nsmaf Nudt2 Oat P2ry10 Panx1
Paqr8 Pced1b Pde3b Pde4b Pgap1 Pgap6 Pik3cd Plek Pola1 Polr1h Pou2af1 Ppp1r16b Ppp3ca Pramel12 Prcp Prdx6 Prim1 Prim2 Prss12 Psd Psmb3 Pxdc1 Rad18 Ralgds Rapgef1
Rasa3 Rasgef1b Rbpms Rdm1 Reep3 Rel Ripk2 Rnf157 Rpl10 Rpl10a-ps1 Rpl12 Rpl13 Rpl13a Rpl15-ps3 Rpl18a Rpl21 Rpl22 Rpl23 Rpl23a Rpl26 Rpl27 Rpl27a Rpl30 Rpl31 Rpl32
Rpl35 Rpl35a Rpl35rt Rpl36a-ps2 Rpl36a Rpl37 Rpl37a Rpl38 Rpl41 Rpl5 Rpl5-ps1 Rpl7 Rps14 Rps16 Rps16-ps2 Rps18 Rps20 Rps23 Rps25 Rps27 Rps4x Rps5 Rps6-ps4 Rps7 Rps7-ps3
Rpsa Rras2 Rttn Scn8a Sdhaf1 Selenof Sell Selp Spic Sesn1 Sfn Sgms1 Shcbp1 Slc20a1 Slc2a3 Slc66a2 Smagp Smap2 Snrnp25 Snx8 Spdl1 Sptlc1 Srgn St8sia6 Stat4
Stat6 Sting1 Stk17b Suox Syngr2 Tgfbr2 Tgif1 Ticam2 Tifa Tmem123 Tmem198b Tpt1 Trim24 Ttpal Tuba1b Tubb5 Uba52 Ugcg Zdhhc18 Zfp36l1 Zfp608 Zfp958 Zmat2 Znrf2

Set: Vitro-Stimulated Nfkb2Fl Flcd19-Cre Baff GSE75761 1
Study: GSE75761
